# Irinotecan (hydrochloride)_A549

Organism: Homo sapiens
Source: Harmonizome dataset Tahoe Therapeutics Tahoe 100M Perturbation Atlas
Set type: drug perturbation
Association: gene-drug perturbation associations by differential expression of gene following drug perturbation
Measurement: gene expression by RNA-seq

Irinotecan (hydrochloride) perturbation in A549 cell line (Tahoe Therapeutics)

Increased expression (100):
SMAD3, ACTG1, TRIO, CRIM1, PLEC, ANKRD11, MYH9, NAV2, SHB, PFKFB3, FLNB, SERPINE1, SRRM2, MDM2, SAMD4A, MSN, FLNA, PTPRM, SMYD3, PGK1, AGAP1, EEF1A1, PRRC2C, ASAP1, PTPRJ,
EIF1, PCBP2, RPL23, AKAP13, KRT8, ALDH1A1, PTK2, AOPEP, GNPDA1, UACA, IGF1R, ANXA4, RPL4, LUC7L3, DSCAM, WDR43, TNIP1, KRT7, HNRNPA1, TBC1D8, HSPA8, FAM107B, DSTN, NPM1, KCNMA1,
LIMCH1, GBE1, RPS6, PPP1R15A, LTBP4, TNS1, MPRIP, NUP58, ESYT2, KRT18, FMNL2, RNF145, TAF15, MED13L, MYOF, CTBP2, DAPK1, GOLGA4, PRKCA, HSP90AA1, PKM, NACA, CNTN1, SLC6A6, SHANK2,
ACTN4, CAMTA1, RPS3, PRELID2, MACF1, ZMIZ1, OGA, BCL2L1, AXL, CCNY, SIPA1L3, PCSK5, HNRNPU, PPP6R3, PACS1, SEPTIN9, GRB10, MSI2, RPS17, EIF4H, RPL3, NONO, ZFHX3, RERE, PRAG1

Decreased expression (100):
AKAP12, GAPDH, FTH1, STAT1, OSMR, KYNU, STC1, FTL, MT1X, PTGS2, COXFA4L3, PHLDB2, VIM, CD55, ANXA2, PARP14, TFPI, HSP90B1, NCOA7, PAPPA, ITGA2, SOD2, RRBP1, MT2A, TMSB10,
BASP1, HSPA5, RNF213, RIGI, PABPC1, BMAL2, DDX60L, PNRC1, KLF6, PLSCR1, HIF1A, UBC, PNPT1, ATP1B1, IER3, SP100, BTG1, ARL6IP1, EIF2AK2, EXT1, SH3KBP1, NAMPT, RAI14, ZFP36L1, CD44,
VCL, LDHA, PLOD2, IFIH1, ITGB1, MORF4L2, EREG, PMP22, S100A6, IFI6, KDM7A, SLC25A37, ELL2, TDRD7, RPS24, KCTD9, SEMA4B, NPC1, PDE10A, BMERB1, VDAC1, TANC2, IGFBP4, SERPINB9, CSGALNACT1,
FGD6, DDX5, IFIT3, EFNA5, RIPK2, RSPO3, CYP24A1, MYO1E, NRIP1, ERO1A, CALM1, ARF1, NFAT5, SLC38A1, RAP1B, IGFBP3, B4GALT1, DOCK4, MARCKS, SAMD9, RPLP0, DCBLD2, PHLDA1, SMURF2, MX1
